Gene list: BRD-A19248578_L5288-1MG_ASC_24.0_h_10.0_um
Species: Homo sapiens
Database: Harmonizome dataset LINCS L1000 CMAP Signatures of Differentially Expressed Genes for Small Molecules
Set type: small molecule perturbation
Association: gene-small molecule associations by differential expression of gene following small molecule perturbation
Measurement: gene expression by L1000 assay

Increased expression (56):
1060P11.3, ABCA1, ABHD4, ADGRL1, ANGPTL2, ASPN, C1R, C1S, CCDC69, CD36, CD93, CDKN1C, CEBPA, CES1, COL15A1, CTSB, CTSK, ENTPD1, EPHX1, FUCA1, GAS1, GLUL, GM2A, GOLGA8B, GPNMB,
HMOX1, HOOK2, HSPA6, MAOA, MXI1, NAXD, OLFML2B, PDE8A, PDE8B, PDGFRL, PLXDC1, PLXNC1, POR, PRKAR2B, RAB31, RGS5, RXRA, SAT1, SCD, SCPEP1, SERPINF1, SFRP4, SLC5A6, SPARCL1, SQSTM1,
TMT1A, TNFRSF21, TNFSF10, TRIB2, VGLL4, ZCCHC14

Decreased expression (77):
EIF1AY, CDKN3, DKK3, SERPINE1, ASNS, CCNA2, TM4SF1, CCN2, MYBL1, CORO1C, PRSS23, LTBP1, PGM3, PPP1R3C, MELK, ANXA3, DKK1, PHGDH, ARSJ, AXL, MET, LPAR1, SLC2A1, UBE2C, DDAH1,
LOX, CHMP4A, PSAT1, MT1M, CLIC4, DDX21, TGFBR2, CD24, CDK1, CD69, PFKP, GARS1, CDC20, MRPS16, THBS1, TAGLN, SLC7A1, TPM1, CCNB2, HMGB2, MTHFD2, TSPAN13, SMS, BIRC5, PTX3,
GLIPR1, KDELR3, COL8A1, UAP1, EIF4EBP1, CDC42EP3, KRT14, CCN1, CSRP1, S100A6, EIF2S2, DLC1, DLGAP5, CEP55, PTGDS, SLC38A1, CA12, GBP1, RRAS2, TOP2A, CAV1, STC2, PXDC1, RGS4, DDX3Y,
CRYAB, S100A10
